Set: A549 MK-0752 10UM 24H
Species: Homo sapiens
Database: Enrichr library Sciplex Drug Perturbation Signatures 2025
Set type: genes differentially expressed after treatment with a drug or compound
Resource: https://jaspar.elixir.no/

Up-regulated or higher (500):
NCAPD2, TK1, AFAP1, CDC42BPA, EIF2S2, RPS5, SF3B3, CSE1L, XRCC4, GOSR1, ZC3H3, ATG9A, ERI3, RNF213, CCT7, BRD3, TAGLN2, ATP5F1B, NHP2, EPRS1, S100A6, ZC3H13, PRP4K, ATXN10, ARHGAP18,
NDUFB7, RPLP2, ZBED3, KIAA1549, POLR1B, COX6B1, CPLX2, MAX, USP37, KPNB1, DNAJB14, CERS2, RYBP, MBOAT1, SIK3, POLA1, SEC62, ENOX2, FBXW7, ANXA2, GOLGB1, TM4SF20, METTL16, SLC38A1, PIP4K2A,
NOP58, COQ8B, TUBGCP2, BRD8, GLYR1, SLC25A2, ARSJ, ADNP, COX8A, ENO1, TJP3, THRAP3, CYP24A1, PRIM2, UBXN4, CHTOP, TNKS2, CERT1, APPL2, PCCA, PKD1L2, GLIS3, CDC27, EFTUD2, ATP5MF,
ATP5F1A, RPS2, SCAPER, RPL4, ZNF236, RPS18, VRK2, NHERF1, CLEC16A, DDOST, AFF1, CUL3, PCK2, ERC2, MAPK6, MTRFR, COPG2, SCMH1, CS, SLTM, UBL4A, ZNF146, SLC3A2, PHGDH, ATP5MC1,
RPL18, MLLT6, NFKBIB, SH3PXD2A, SYNRG, NAA15, EP400, PLCE1, ILRUN, PARD6B, MCM6, OS9, SERINC5, HNRNPA2B1, URM1, VAMP2, PRRC2C, FRK, EREG, HNF1B, TESC, KRT8, ZNF407, MEGF9, MCMBP,
TRIM44, UQCRC1, PSMB2, DGCR2, GCC2, PA2G4, STAU1, CANX, ILF3, SBF2, ACSL3, ITGB1, MUSK, AP3D1, MAP1B, CARS1, ELOVL5, MON2, LGR4, CAPZB, EBF1, CALM1, SPRED1, ZNF609, SETD5,
RNGTT, FOXK2, HSP90B1, KCNT2, TADA2A, YME1L1, PTPN2, SHKBP1, CLIP2, MOB1A, STAT3, TOB1, GPX2, DOCK10, SFPQ, KPNA1, DNA2, PSAT1, PRKCA, GON4L, KHDC4, ANKFY1, DCLK2, ANKRD11, MTHFD1L,
TBC1D5, DST, PACSIN2, ALDH1A1, TRAPPC6A, CALR, SRBD1, STAT6, PDIA6, TSG101, TSR1, RAB10, RSL1D1, ACIN1, CBR1, HS1BP3, SLC7A11, NRG2, TXNRD3, ATRAID, SQLE, BSG, COP1, ENOSF1, RPL37A,
CEP120, TNS3, HSPH1, EPB41L4A, CXXC1, TMCC1, GFRA1, SKIC3, RTN3, SOD1, GNPDA1, ANXA1, PTEN, TMPO, XYLB, CNNM2, ADD1, SNF8, TOGARAM1, MTHFD2, ACTR10, SSU72, CDC42BPB, DNASE2, FMN1,
SMARCC1, CCNY, IDH3B, H3-3A, DENR, GTF2I, SCD, FTL, SETBP1, NRCAM, TNNT1, VPS72, TENT2, SF3B2, IRF3, PARD3B, RHOBTB3, YLPM1, AKR1C2, TBC1D22A, SLC5A6, JMY, SMIM14, SIL1, ACTN4,
ASXL2, VCL, PNISR, MAPK1IP1L, TRAPPC9, CSRP1, RPGRIP1L, BORCS5, RAB3IP, DPH6, CENPF, SLC2A6, UBR4, FAM222B, PLEKHA1, ARID2, INPP5B, SPINT2, RNF24, GATAD2B, COL5A2, UBE2R2, SSH2, ROMO1, AKR1C3,
TSPAN4, BCL2L11, ZEB1, BCKDHB, LARP7, RNFT2, HSP90AB1, PTGES2, HUWE1, PFN1, SESN3, ANKRD26, MBD5, RSRC1, MRPS18B, TBL1XR1, BRD2, FHIT, SRC, MCFD2, FRAS1, ARHGEF3, DARS1, PABPC1, FTH1,
FEZ2, POMP, PRKD1, ZNF367, HSPA9, NSD3, ADAM9, ACLY, PTMS, HTATIP2, IARS1, CHD4, EPB41L5, BRCA1, SEL1L3, MSRB3, PLCD3, HSPA5, RAD51B, ZSWIM5, DCP1A, ZNHIT1, TTLL4, CEMIP2, SMYD3,
SMCHD1, PLP2, PPM1B, DMXL2, PLCH1, RBBP7, AKR1C1, ABCC2, ARL3, NIBAN2, CAMSAP2, SCAMP3, ATP8B1, RNF217, FLNB, GPS1, PHF14, TES, RPS6, AARS1, KRT81, HEATR6, RDH11, ASCC1, EIF4B,
TRIB3, AK1, TRIP4, STXBP4, MAP3K11, ARHGAP5, TPI1, TARS1, SLC38A6, ZNF654, EPC1, EIF4G3, ZFAND3, UBR5, SERBP1, PKM, ARF3, SLC39A11, FBXO34, CORO2A, MKKS, CNTNAP3, HJURP, ATRX, HIF1A,
MFHAS1, SEC16A, TCF7L2, NEDD8, BTBD1, GPAT3, SEC23A, CLINT1, AHNAK, RFWD3, LDAH, ANKIB1, SETD2, RPS14, RSF1, PTGR1, LUC7L2, RALGPS2, LRRFIP1, S100A10, KRT18, CUL2, TTPAL, NFYC, ABTB3,
RBM39, SFTPA2, TP63, SRSF5, STT3B, TOR1AIP2, XRCC2, PTPN4, SOX12, TMSB10, SAMD12, CFDP1, RHOA, TUBB4B, ARL8B, WWOX, RALY, FADS2, MYCBP2, ATM, PPP2R2A, KIAA0319, ACTN1, PHF3, RCN1,
HSP90AA1, NQO1, DNAJC17, JUP, SLC1A5, AGFG1, PYGB, P4HA1, ITGB5, MPG, CNOT1, ALDH3A1, ZFP36L2, APBB2, VCP, NUDT9, KDM6A, PAICS, TIAL1, TRIP11, UGDH, AKR1A1, TKT, GHDC, GCLM,
RPL35, GAPDH, SUCLG2, SSRP1, XPO7, RPL13A, UBE2D3, TRIM56, PTPN9, ADCY9, SOCS6, UNC93B1, HLCS, SLC38A7, PTRH2, MCM4, SCO1, TXNRD1, RHOBTB1, SLC7A5, APP, BLVRB, TPM4, INTS9, CAP1,
S100PBP, RPSA, SQSTM1, ELMO1, SLCO3A1, AKR1B10, R3HDM2, SIPA1L3, DTNB, PIAS2, FCHSD2, GART, DNM2, NCOR1, SH3RF1, CSTPP1, RORA, EIF3H, RPTOR, SETX, UQCRB, TOP2A, RPL15, HERC4, HRNR

Down-regulated or lower (500):
AATF, ABCB7, ABCC3, ABI1, ABTB2, ACTG1, ADAM10, ADCY8, ADGRA3, ADGRE5, ADGRG6, AGAP1, AGO3, AHNAK2, AKAP9, AKT3, ALG8, ANAPC5, ANKRD16, ANKRD28, ANKRD44, ANXA13, AP1G1, AP2A1, APTX,
ARFGAP3, ARFIP1, ARHGAP26, ARHGAP32, ARHGEF11, ARHGEF12, ARHGEF28, ARIH1, ARL15, ASAP1, ASH1L, ASPM, ASXL1, ATE1, ATP1B1, ATP2B1, ATRN, ATXN2, B4GALT1, BAIAP2L1, BAZ1B, BICC1, BIRC6, BLTP2, BMP6,
BMPR1B, BMPR2, BTBD9, CA12, CACNA1D, CALD1, CALU, CAPZA2, CCAR1, CCDC138, CCDC47, CCDC88A, CCND3, CD109, CD44, CD59, CD81, CDK12, CDKL5, CEP112, CHD7, CHD9, CLASP2, CLASRP, CLDN2,
CMC2, CMIP, CNNM1, CNOT4, CNTNAP3B, COG5, COL4A4, COMMD10, CRIM1, CRK, CRTAP, CSGALNACT1, CSNK1D, CST1, CUX1, CYB5B, CYP2S1, DCAF10, DCAF6, DCBLD2, DCUN1D4, DDRGK1, DDX39B, DDX3X, DDX42,
DENND4A, DENND4C, DENND5B, DGKD, DIAPH2, DIAPH3, DNAJA1, DNAJC1, DNAJC7, DNASE1, DNPEP, DOCK5, DUSP16, DYNC1LI1, DYRK1A, EEF2, EFNA5, ELP3, EML4, EPS8, ERGIC3, ETF1, ETFA, ETNK1, EVA1C,
EXT1, EZR, FAF1, FAM107B, FAT1, FBXL2, FBXL20, FBXW11, FGA, FGB, FGD6, FGFR1, FILIP1, FLVCR1, FMNL2, FN1, FOSL2, FOXP1, FZR1, G3BP1, GABRB3, GALNT1, GALNT10, GALNT15, GATAD2A,
GCLC, GCNT2, GDNF, GGA2, GLG1, GMDS, GNAI3, GOLGA4, GPATCH2, GPATCH8, GPD2, GPRIN3, GRAMD1A, GRAMD1B, GSR, HDAC8, HDGFL3, HECTD4, HELZ, HERC2, HGSNAT, HIBADH, HIBCH, HIP1, HIPK2,
HKDC1, HM13, HNF1A, HNRNPC, HNRNPF, HNRNPUL1, HSPG2, ICE2, IGF1R, IGF2BP3, IGFBP3, IREB2, ITFG2, ITGA3, ITPRID2, JAK1, KANSL1, KAT6B, KCMF1, KDM3B, KDM5B, KIF14, KIF18B, KIF1B, KIF1C,
KIFC3, KLHL28, KMT5B, KRT7, KYNU, LAMA4, LAMA5, LAMB1, LARP1, LARP4B, LETMD1, LIMCH1, LMBR1, LMF2, LONP2, LPGAT1, LRP11, LSM14A, LUC7L, MACF1, MAP3K14, MAP3K20, MAP3K5, MAPKAPK2, MARK3,
MATN2, MCM8, MCU, MED13L, METTL8, MIPOL1, MKLN1, MLXIP, MPHOSPH9, MPZ, MSI2, MTCL2, MTDH, MUC5AC, MYADM, MYH10, MYO10, MYO1D, MYO1E, NAP1L1, NCEH1, NCKAP5, NCOA1, NCOA2, NDC1,
NECTIN2, NEDD4L, NEDD9, NFAT5, NFIA, NFX1, NIPSNAP1, NIPSNAP2, NPAS2, NPEPPS, NPLOC4, NR1D2, NR3C1, NR6A1, NRG1, NRIP1, NT5C2, NTN4, NUMB, NVL, OPA3, PACS1, PALLD, PANK2, PAPPA,
PAQR5, PARD3, PBX1, PBX3, PCDH9, PCED1B, PCNX1, PCSK5, PCYOX1, PDE10A, PDE3A, PDE4B, PDE4D, PDE8A, PDGFD, PDIA3, PDLIM5, PDS5A, PDS5B, PECR, PER2, PHC3, PHF20, PHIP, PIK3CB,
PKP4, PLA2G4A, PLAUR, PLCB1, PLCB4, PLEKHG2, PLEKHH2, PLPP1, PM20D1, PMEPA1, POC1B, POGZ, POLR1A, PON2, PPFIBP1, PPHLN1, PPP1R12A, PPP3CA, PPP6R2, PRICKLE2, PRKCI, PRKDC, PRKRIP1, PRR11, PRRC2A,
PSME4, PTBP3, PTCD3, PTDSS1, PTK2, PTPRF, PTPRK, PTPRM, R3HDM1, RAB14, RAB5A, RALGAPA1, RAP1B, RASAL2, RASEF, RBFOX2, RBL1, RBL2, RBM47, RBMX, RCAN3, RDX, REPS1, RERE, RHEB,
RHPN2, RIC1, RICTOR, RNF19A, RNF216, RNF38, ROBO1, ROCK2, RPL19, RPL28, RPL29, RPL3, RPL32, RPL7A, RPLP1, RPS11, RPS12, RPS16, RPS8, RPS9, RRBP1, RRP12, RRP36, RSU1, SAMD5,
SCFD2, SDHC, SEC31A, SECISBP2L, SEMA3A, SEMA3C, SEMA4B, SENP6, SEPTIN9, SET, SEZ6L2, SFXN1, SFXN5, SGMS1, SHANK2, SLC12A2, SLC22A23, SLC22A3, SLC23A1, SLC25A37, SLC31A1, SLC38A2, SLC39A14, SLC4A7, SLC9A7,
SLF2, SMAD2, SMAD3, SMARCA4, SMC6, SMG6, SMURF2, SND1, SNRPA1, SNU13, SNX1, SNX27, SPAG1, SPAG9, SPG21, SPG7, SREBF1, SRGAP1, ST6GAL2, STARD7, STRBP, STX8, SYNGR2, SYNJ2, SYT1,
TACC2, TAF1B, TANK, TASOR2, TBC1D8, TBL1X, TCF12, TCF25, TCP11L1, TEAD1, TFDP2, TGFBR1, TGFBR2, TGOLN2, THRB, THSD4, THSD7A, TIAM2, TJP1, TM4SF1, TM9SF4, TMC5, TMEM106B, TMEM135, TMEM164,
TMEM65, TMEM87A, TMOD3, TMTC2, TNFRSF10B, TNPO1, TNRC6A, TNRC6B, TPT1, TRA2A, TRAM1, TRAPPC10, TRIM37, TRIO, TRPC4AP, TRPM7, TTC17, TUBB6, UBASH3B, UBE2D2, UBE2H, UBE2K, UBE2L3, UBE3C, UBXN7,
UNK, USP3, USP34, USP53, VDAC2, VPS13A, VPS53, VSIG10, VTI1A, WAC, WDR44, WIPF1, XIAP, YWHAQ, YY1AP1, ZBTB1, ZBTB20, ZFR, ZKSCAN1, ZMYM2, ZMYM4, ZNF148, ZNF652, ZSWIM6, ZZEF1
